Gene list: Anisomycin
Species: Homo sapiens
Database: Enrichr library LINCS L1000 Chem Pert Consensus Sigs
Set type: genes differentially expressed after treatment with a drug or compound
Resource: https://maayanlab.cloud/sigcom-lincs/#/Download

Up-regulated or higher (240):
ADAMTS1, ADM, AGFG1, AKAP8L, AMOTL2, ANKRD28, APOLD1, AREG, ARHGAP29, ARID4B, ARID5B, ATF3, BACH1, BAZ2B, BCL3, BIRC3, BMP2, BRD2, BRD4, BTG1, BTG3, CADM1, CCL2, CCN1, CCN2,
CCNL1, CD55, CD83, CDH6, CDK17, CDK7, CDKN1A, CDKN2AIP, CHD1, CHIC2, CHMP4A, CLK4, CLTB, CNOT4, COG4, COL11A1, COQ10B, CRISPLD2, CRY1, CSGALNACT1, CXCL14, CXCL2, CXCL3, CXCL8, CYP1A1,
DAAM1, DCP1A, DDIT3, DDX10, DEPP1, DLC1, DLX2, DMTF1, DNAJB2, DNMBP, DUSP1, DUSP14, DUSP5, DUSP6, DUSP8, DYRK1A, EFNA1, EFNB2, EGR1, EGR3, EHD1, EIF5, ELF1, EMP1, EPHA2,
EPHA4, F2RL1, FILIP1L, FLRT3, FNBP4, FNDC3B, FOS, FOSB, FOSL1, FOSL2, FOXO3, FRY, GADD45A, GADD45B, GATA6, GEM, GPRC5A, GSTM3, HBEGF, HBP1, HES1, ICAM1, ICAM2, ID4, IER2,
IER3, IFI27, IFRD1, IL6, ING3, INTS6, IRF1, IRS2, ISG20, JMJD1C, JMJD6, JUN, JUNB, KAT6A, KDM5A, KDM5B, KDM6A, KDM6B, KLF10, KLF4, KLF5, KLF6, KLF9, KMO, KRT7,
LDLR, LIF, LIPG, LMO3, MAFF, MED13, MT1F, MT1G, MT1H, MT1HL1, MYC, NBPF10, NEDD9, NFIL3, NFKB1, NFKB2, NFKBIA, NFKBIB, NR1D2, NR4A1, NR4A2, NR4A3, NUP58, ODC1, PDPK1,
PELI1, PELI2, PER1, PER2, PHF20L1, PHIP, PHLDA1, PHLDA2, PLAU, PLK2, PMEPA1, PPM1D, PPP1R10, PPP1R15A, PRKCA, PRKRIP1, PSPC1, PTBP2, PTGS2, PTX3, RAE1, RB1CC1, RBM34, RCAN1, RCOR3,
REL, RELB, RGCC, RGS2, RHOB, RIOK3, RLF, RRP12, RSRC2, SAMD4A, SCAF8, SCG2, SCYL3, SDC4, SELE, SIRT1, SLC12A2, SMAD3, SNAPC1, SOCS3, SOX4, SOX9, SPAG9, SPRY2, SREK1,
SRSF11, STK38L, SUCO, TBX3, TENT5A, TERF2IP, TG, THBS1, THUMPD2, TIPARP, TKTL1, TLK2, TM4SF1, TNC, TNFAIP3, TNFRSF12A, TRMT13, TSC22D2, TUFT1, UBE2H, UBR4, USP15, USP47, UVRAG, VCL,
VCPKMT, WASHC4, WEE1, YTHDC1, ZBTB10, ZBTB43, ZC3H11A, ZC3H12A, ZFP36, ZFR, ZHX2, ZNF140, ZNF274, ZNF331, ZNF451

Down-regulated or lower (242):
NCK2, NHERF1, MPZL1, SLC46A3, NUP62, STMN1, G6PD, B4GALT5, SCGB2A1, VDAC3, GPR137B, RAB40B, HCLS1, BIN1, DNAJB1, TPBG, PSCA, XCL1, PPP1R3C, PIP4K2A, HEBP2, HMGB3, SPCS3, CALU, FEN1,
SEMA3F, TM9SF2, LPCAT1, JTB, NYNRIN, DDHD2, KAZN, CPOX, ICMT, TNNC1, NPEPL1, PSAT1, RPA1, UNG, CANT1, MCM6, TFDP1, EIF4EBP1, CADPS2, VOPP1, BRD3OS, WSB2, NIPSNAP1, NETO2, DAG1,
CCNA2, IDH2, PTDSS1, HSPA8, PCNA, SERPINE2, IDH1, CRABP2, IDO1, MUC16, SAC3D1, TWF2, ATP6AP1, GZMB, NQO1, PHGDH, TMEM230, CBX1, RUNX3, KANK2, HSPA6, ATP1A2, FAM114A1, ZDHHC7, DDIT4,
AKR1C3, STARD7, MYCBP, CDK2AP1, WIPI1, PRDX4, RALGDS, GNPTAB, CAMKK2, GCLM, CBR1, DCTPP1, AGR2, TKT, MSRB1, LIPA, SLC33A1, VKORC1, UBL4A, MLEC, SLC25A6, SLC1A5, XPOT, BPIFA1, SNX10,
TMEM97, DEFB1, PLCXD1, SKP2, GALNT12, PRMT2, ASRGL1, HOXA10, MPZL2, SNRNP25, NUCB2, FHOD1, THAP11, NSDHL, HMOX1, FHL1, PTGIS, GSR, MUC4, NAGA, HOXB2, AKR1C1, CALHM2, SORD, VASH1,
TPGS2, SCD, MAGED1, UBAC1, NDRG2, PCLAF, GDE1, PDIA6, LYPLA1, NME4, MPST, PIK3C2B, SLC2A10, ASNS, LYZ, DPYSL2, PIR, B4GAT1, LPCAT4, HLA-DPB1, TBL1XR1, IRAK1, QPRT, MLPH, MAT2A,
CYB5R3, UGP2, PEBP1, TMEM109, CSTA, ALDH3A1, TUBG1, THYN1, HSPA1A, CCNG1, CETN2, TUBB, LEPROTL1, SLC7A11, JCHAIN, EYA2, AKR1B1, TBC1D2B, PSAP, CLDN10, MGST3, SEMA4C, GRN, GDI2, MTHFD2,
APOD, ANXA4, NR2F6, PGD, AKR1C2, SLC25A5, HPGD, CPT1A, ST6GAL1, CCL5, MSMB, PKP4, HERPUD1, BLVRA, SEL1L3, XBP1, ENPP4, GSTP1, EPHX1, TMEM14A, CCR5, ITGA4, DSCC1, TBC1D16, PRR5,
GLRX, SERPINB3, ATP2A2, RPS4Y1, HS3ST1, IQSEC1, NIT2, TBL1X, IMPA2, MAVS, HBB, HSPD1, FABP5, ABHD2, COMT, CBS, SEL1L, CSTB, MB, RNF187, PFN2, AKR1B10, TSPAN13, NUPR1, RNASE6,
RBM3, GOLM1, UCHL1, TSEN34, PKM, TXN, STEAP1, SERPINB4, ALDH1A1, PGM1, METTL9, WFS1, SAMM50, SLC39A6, KIAA0930, KBTBD11, RBBP7
